Organism: Homo sapiens
Source: Enrichr library RNAseq Automatic GEO Signatures Human
Set type: genes differentially expressed between conditions of a GEO RNA-seq study

Up-regulated or higher (250):
AHNAK2 AL023806.1 ALDH7A1 AMN1 ANKHD1 ANKHD1-EIF4EBP3 ANKRD12 ANKRD20A1 ANKRD26 ANKRD36B ANKZF1 AP000769.1 ARFGEF2 ATG14 ATP6V0E1 ATRX ATXN3 BAZ2A BAZ2B BOD1L1 BPTF BRD8 BSDC1 BTG1 CACNB4
CAMK1D CCDC144BP CCL5 CCNB1IP1 CD46 CENPF CFAP54 CHCHD3P3 CHD2 CHD5 CHIAP2 CIT CMB9-22P13.1 CNTRL COA8 CR848007.2 CREB3L3 CREBRF CYB561A3 CYP1B1 CYP51A1 DBP DCAF10 DDR2 DGKH
DIP2A DUSP3 DYNC1H1 EHBP1 EHF EIF2S2P4 EPHA4 FAM120C FAM193A FAM219B FAM221A FAM228B FBXL18 FDFT1 FLCN FLOT1 FNIP1 FSCN3 FSIP2 GGA1 GIGYF2 GKAP1 GOLGA2 GOLGA4 GPATCH8
GRAMD4P3 HADHA HHIP HHLA1 HJURP HLA-DQA1 HUWE1 IBTK IDI1 IL6R INSIG1 INTS3 IRAK1BP1 ITSN2 JMJD1C KDM5B KIAA0586 KIAA1328 KLHL24 KMT2A KMT2C KTN1 LAMC1 LCORL LHX1
LIFR LILRA6 LITAF LMO7 LRP10 LRR1 LRRC74B LRRFIP1 LSS MAB21L3 MACF1 MAN2A2 MAPDA MARS1 MED13L MGA MKI67 MKNK2 MLLT10 MLPH MRNIP MSMO1 MTND1P23 MTND4P12 MTRNR2L1
MTRNR2L10 MTRNR2L11 MTRNR2L12 MTRNR2L4 MTRNR2L6 MTRNR2L8 NCOA6 NDRG4 NEU1 NFAT5 NKTR NOPCHAP1 NOVA2 NPC2 NRP2 NSD3 OGA OPTN PALM2AKAP2 PAXBP1 PCF11 PCMTD1 PCYOX1 PDXDC2P PGPEP1
PHF3 PIGR PLEKHG2 PLTP PMEPA1 PNISR POFUT4 POLR2J3 PRRG3 PRXL2A R3HDM1 RAB3B RBBP6 RDH11 REL RERE RESF1 RHOQ RILPL1 RNF213 RP11-12A20.7 RP11-367E12.4 RPAP2 RPL13A RPL39L
RRAGC RRAGD RSRC2 SAG SAT1 SCD SCD5 SCG2 SCRG1 SCUBE3 SERPINA3 SGK1 SGK3 SHH SHOX SHOX2 SIRT3 SLC17A5 SLC20A1 SLC30A3 SLC37A4 SLC4A1 SLC4A7 SLC5A3 SLCO1A2
SMARCA4 SPAG9 SPEN SPTLC2 SQLE SQSTM1 SRGAP1 SRRM2 STK3 SUGP2 TBC1D3I TBC1D7 TBC1D8B TCF25 TENT5A TGFBR3 THOC2 TIPE1 TKT TLCD2 TMC4 TNRC6B TOP2A TRIM38 TRIM56
TSC1 TTC3 UBE2I UBXN7 USHBP1 USP9X VPS13B WASF2 WASHC2A WIPI1 WSB1 YPEL2 ZC3H6 ZFHX3 ZMIZ2 ZNF286B ZNF318 ZNF347 ZNF397 ZNF555 ZNF609 ZNF652 ZNF765 ZRANB3 ZSCAN30

Down-regulated or lower (250):
ABCE1, ACTB, ACTG1, ACTL6A, ACTN1, ACTN4, ADAM9, AMOTL2, ANP32A, ANXA1, ATP5MK, ATP5PB, BCLAF1, BRCA2, BUB3, CAP1, CAV1, CAVIN1, CAVIN2, CCDC71L, CCN1, CCND1, CCT4, CCT5, CCT6A,
CDC6, CENPU, CHCHD2, CIRBP, CLDN11, CLSPN, CNTD1, CORO1C, COX16, COXFA4, CRIM1, CSE1L, CSTF2T, CTNNAL1, CUL2, DDX21, DDX5, DESI2, DHFR, DHX9, DKC1, DRC11, DTL, EBNA1BP2, EEF1A1,
EEF2, EI24, EID1, EIF1AX, EIF2S2, EIF3J, EIF4G2, ELOC, EMP1, ETFA, EXOSC6, FAM107B, FAM111B, FEN1, FERRY3, FUS, GATC, GNL3, GOLT1B, GSPT2, GTF2E1, H1-2, HEATR3, HERPUD1, HINT1,
HMGB1, HMGB1P5, HNRNPA3, HNRNPAB, HNRNPC, HNRNPD, HNRNPDL, HNRNPF, HNRNPK, HNRNPM, HNRNPU, HSPE1, IARS1, ILF2, INPP1, LDHA, LMNA, LYPLA1, MAGOHB, MAGT1, MALL, MALSU1, MAT2A, MBP, MCM10,
MCM4, MCM6, MCM7, MICOS10, MORF4L1, MRFAP1, MRM2, MRPL3, MRPL33, MRPL57, MRTO4, MT-ATP6, MT-ATP8, MT-CO1, MT-CO2, MT-CO3, MT-ND1, MT-ND2, MT-ND3, MT-ND4, MT-ND4L, MT-ND5, MT-ND6, MTATP6P1, MTCH2,
MTHFD2, MTND2P28, NASP, NDUFA1, NDUFAB1, NDUFB5, NIPA2, NOG, NOL11, NUCLEOLIN, NUP93, NUS1, ODC1, PABPC1, PABPC4, PBDC1, PCBP1, PDLIM5, PERP, PGAM1, PGK1, PGP, PHLDB2, PHYKPL, PITPNA,
POP1, PPIA, PRDX1, PRKAG2, PRNP, PRSS23, PSMD12, PSMG2, PTPRF, PTX3, PYGB, RAB1A, RAB4A, RAN, RANBP1, RARS1, RBM12, RBM3, RGS4, RPAIN, RPL23, RPL27, RPL39, RPL7A, RPL9,
RPLP0, RPLP2, RPS12, RPS17, RPS2, RPS21, RPS23, RPS29, RPS3A, RPS6, RPS7, RRM1, RRP15, RSL24D1, RWDD2A, S100A6, SDHC, SEC11A, SEMA3C, SERBP1, SFPQ, SMIM15, SMURF2, SNRPB2, SNRPD1,
SNRPD3, SNRPF, SNRPG, SRPRB, SRSF1, SRSF2, SRSF3, SRSF5, SRSF6, SRSF7, SSB, STMN1, STOML2, STRAP, SYNCRIP, TAF15, TAF9, TARDBP, TARS1, TFAM, TGM2, TIMM17A, TMEM230, TMEM248, TMPO,
TPM3, TPT1, TRDMT1, TRIM59, TRMT112, TUBA1B, TUBA1C, TUBB6, TXNDC17, U2SURP, UAP1, UBE2E3, UBE2G1, UBE2L3, UBE2N, UCHL5, UQCRH, UQCRQ, VCL, VTA1, WDR3, WWTR1, YWHAB, YWHAG, ZWINT

Set: Pharmacophore Nanoscale Discover Self-Delivering GSE154323 2
Study: GSE154323
